Organism: Rattus norvegicus
Source: Enrichr library Disease Perturbations from GEO
Set type: genes differentially expressed in disease samples or models against controls
Resource: http://www.ncbi.nlm.nih.gov/geo/

Up-regulated or higher (332):
Acadl, Npc2, Prpf6, Dhx15, Coq10b, Tdh, Impa2, Nop16, Sin3b, Eci2, Rrp1, Rbx1, Ppa2, Jpt2, Msl3, Tp53i11, Abcd3, Slc25a42, Scpep1, Serping1, Ptf1a, Ipo5, LOC100363606, Retsat, Pdzrn3,
Yipf5, St14, Myzap, A2m, Myc, Ttc7b, Map3k11, Serpinb1a, Usp2, Pmfbp1, Glud1, Pop5, Rhov, Mrps18a, Adhfe1, Fgf11, Ubr7, Wwp2, Acaa2, Pnrc2, Jade1, Hsd17b12, Mknk1, Cbs, Il2,
Ggta1, LOC683399, Tmem185b, Timm8b, Ankrd12, Dsp, Stip1, Cib1, Smagp, Tmem97, Angptl4, Pmm1, Cmbl, Rad21, Rnf128, Ddx3x, Fbln2, Larp1, Mindy1, Fahd1, Kmt2b, Slc7a5, Hmgcl, Reg3b, Zfp513,
Rpl26, Ptp4a3, Igh-6, Srsf5, Inpp5b, Irf7, C11h3orf38, Cdc50a, Sft2d1, Kcmf1, Klf10, Cxcl13, Gsta1, Selenoh, Coq3, Etfb, Atg12, Reg1a, Dnajc22, C3, Syvn1, Ntmt1, Tent4b, Psat1, Per2,
Snrnp27, Gtf3c2, Ryr2, Decr1, Tspan12, Ipo8, Rnf103, Mrto4, Cat, Hdac11, Ahcy, LOC100910406, Rrs1, Prss2, Rev1, Zfp395, Pdlim3, Fbxo9, Ldb1, Maoa, Colq, C1qbp, Coq8a, Tert, Mlycd,
Nupr1, Rarg, Ndrg2, Lyz2, Hsd17b10, Slc7a8, Etfdh, Rhou, Tmco1, Emb, Ppcdc, Selenos, Hbe2, Il13ra1, Diablo, Lgals2, Tcaf1, Echdc3, Bub3, Fgf21, Plpp1, Plp2, Cyfip2, Ddx39a, Aldob,
Gnl3, Slc9a6, Stab1, Bhlhe41, Slc27a1, Myh11, Eif4a2, Gpx1, Tab2, Sfr1, C1qc, Igg-2a, Btg3, Slc44a4, HIAT1, Acadm, Ifi27l2a, Pdk4, Zmynd11, Acss1, Tgfbi, Agxt, Herpud1, Zfp148, Grb10,
Ak3, Exosc7, Anxa1, Slc25a22, Nipsnap3b, Nup205, Spin1, Errfi1, Fbp1, Tcta, Anxa11, Vnn1, Ica1, Khdc4, Etfa, Hmox2, Rfc4, Ephx1, Fdps, Taf5l1, Pskh1, Cd36, Nfe2l2, Nid2, Eif3j,
Cth, Dexi, Lima1, Ddx39b, Ufsp2, Ret, Ciao1, Cldn10, Atp1b1, Spryd7, Nr4a1, Cd53, Prph2, Dhrs11, Tmem129, Mrpl1, Isyna1, Sptlc1, Cpt1a, Prdx3, Ech1, Mrps22, Ube2m, Lpcat3, Dbi,
Fcf1, Ncor1, Gtf2b, Bnip3, Paox, Arhgap8, Il11ra1, St3gal1, Fbxw4, Mcrip2, Hprt1, Mrpl30, Hadhb, Klf15, Faah, Smco4, Reg3a, Atp5pb, Ap4b1, Bcl2l15, Eif1ad, Efemp1, Hmgcs2, Ndufs3, Txnip,
C1s, Phf13, Gstk1, Umps, Flot2, Rap1gap, Cdkal1, Capn2, Jkamp, Lypla1, Hadha, Slc38a2, Jak3, Lrrc59, Ehhadh, Inmt, Gstt3, Chac1, Rbm34, Vsig10, Slc25a13, Cp, Mrpl14, Micos10, Ptp4a1,
Insig1, Ccdc80, Stap2, Nfatc4, 1810009J06Rikl, SETD8, Chchd10, Rras2, Ccl6, Psma1, Sap30, LOC100912446, Ifi27, Tpd52l1, Dbt, Fbp2, Chtop, Bcl7c, Bzw2, Cpsf4, RGD1564318, Atp6v1d, Boc, Tbc1d2, Snx14,
Nptn, Lgals3, Ccdc6, Fkbp5, Ppif, Glrx, Kank1, Slc6a4, LOC494529, Rgs8, Gls2, LOC100360507, Oplah, S100a10, Mat1a, Tmem109, Sst, Avp, LOC100360056, Mtus1, Ifitm1, Prmt2ip, Fkbp3, Timm10, Pim3,
Hadh, Stk40, Tcea1, Hsd17b4, Utp3, Nxf1, Ung

Down-regulated or lower (267):
Ces1d, Ptma, Prnp, Dcxr, Aldh1a1, Ppp1r21, Scg2, Fads2, Man2b1, Skil, Wfdc6a, Fut8, Cpe, Scg5, Aoc3, Cmss1, Cmpk1, Ppp1r1a, B4galnt1, Ins2, Elavl1, Pnck, Pdia2, Fuca1, Ceacam3,
Ube2o, Cyp11b2, Fads1, Fgf13, As3mt, Adam15, Agtpbp1, Enpp1, Nnt, LOC100363662, Myl6, Gde1, Pigu, S100b, Cd24, Mn1, Usp36, Tomm6, Ly6e, Prrx2, Adh4, Retreg3, Pcdhga1, Pick1, Epha8,
Mpc1, Arv1, Creld1, Sctr, Calr, Fasn, Erp29, Prxl2a, Setd4, HIST1H4B, Slc15a3, Pomk, Sccpdh, Rpl7, Tmem53, Jmjd8, Oxct1, A1I3, Rbp4, Rnaset2, Pah, Entpd1, Coro1b, Egf, Cyp2d2,
Lpl, Tuba4a, Dtx3l, Kcnh2, Net1, Pcsk1n, Mylip, Irf2bp2, Amy2a3, Resp18, Ptprn2, Serpina10, Pygl, Gosr1, Cd79b, Neurod1, Tor1a, Selenop, Vkorc1, HIST2H2AA3, Slc4a2, Hbb-bt, Slc7a7, Sdf2l1, Sostdc1,
Lbh, Tmem160, Cpn1, Lars1, Cmtm6, Ppy, Aass, Cuzd1, Serpini1, Fig4, Tgfb1i1, Arhgdib, Sytl2, Plxnd1, Nr0b2, Afap1l2, Slc61a1, Aqp8, Crym, Puf60, Tmbim6, Mrps16, Agtrap, HBA1, Mims2,
Qsox1, Thrsp, Htr1d, Sel1l, Alcam, Rsrp1, Tp53inp2, Sidt2, Ngdn, Nnat, Herc4, Fcgbp, Rhoa, Tpgs2, Ercc2, Il23a, Sat2, RT1-A3, Ikbip, Amy1, Xbp1, Abhd17b, Dhtkd1, Prkaa2, Kcnab2,
Dnph1, Slc11a2, Oxt, Yjefn3, Hexa, Or7a38c, Gnptg, Cyp17a1, Swi5, Dym, Aga, Rcbtb1, Scg3, Fmnl1, LOC100361467, Ins1, Rmdn3, Tspan3, Nt5dc2, Msra, Sytl4, Rp9, Glycam1, Foxa2, Rasip1,
Pecr, Rad50, Znhit2, Proc, Elapor1, Ranbp9, Dusp9, Pkn1, Hyou1, Nicn1, Gstp1, Tmem33, Tff2, Cbx6, Aldh18a1, Snrpn, Scd, Hexb, LOC100910776, Aldh2, Rab38, Cyp2t1, Hypk, H19, Mettl3,
Iapp, Sppl3, Klhl13, Ergic3, Cadps, Crip2, Kcne1, Smn1, Slc22a17, Mospd1, Gmppb, Pigq, Lamp2, Krtcap2, Gadd45gip1, Ruvbl1, Slc2a2, Cst3, Calcb, Tex264, Surf1, Nkiras2, Gcnt2, RT1-Bb, Cdx1,
Maob, Hes1, Dgat2, Mug1, Ppara, Uggt1, Mgp, RT1-CE2, Prune2, Col3a1, Fuca2, Hbb-b1, Sln, Bckdk, Igd, Muc5ac, Eml2, Lcat, Cuta, Cd74, Tmem131, Ndufa11, Lynx1, Enpp3, Tspan7,
Nfix, Adra2a, Crct1, Dpp7, Cd81, Sox4, Pcsk2, LOC691759, Dpm3, HIST1H2BH, Lcp1, Tecr, Maged1, C1qtnf5, Anpep, Ccnd2, Ang

Set: Type 2 diabetes mellitus C0011860 rat GSE2470 sample 238
Study: GSE2470
